# Describing Nicotinic Acetylcholine Α7Nachr GSE131162 1

Organism: Mus musculus
Source: Enrichr library RNAseq Automatic GEO Signatures Mouse
Set type: genes differentially expressed between conditions of a GEO RNA-seq study

Up-regulated or higher (250):
1700024J04Rik, 2810039B14Rik, 4930447C04Rik, 4930518I15Rik, 4931440P22Rik, 4932414N04Rik, A530016L24Rik, A630010A05Rik, A630073D07Rik, Abcb4, Acnat1, Acrv1, Acsl3, Acss2, Adrb2, Akr1c12, Als2cl, Arhgap18, Arhgap19, Rad54l, Atxn7l1, AW822252, Bcas1, Bmp7, Brpf1,
Btnl10, Capn12, Ccdc30, Ccdc77, Ccl21a, Ccl8, Cd160, Cd46, Cd83, Cdh17, Cfap91, Cited2, Cldn19, Clmn, Cmtm3, Cndp1, Creb5, Ctla2b, Cxcl14, Cyp26b1, D7Ertd443e, Dclre1c, Ddit4, Dennd1a, Dennd2c,
Dnajb13, Drp2, Dynlt1c, Eci3, Edc3, Eif4ebp3, Entrep1, Epc1, Ephb1, Esrp2, Evi2b, Exo1, Eya4, F2rl2, Fam117a, Fbrs, Fbxo11, Fgf18, Fhl3, Fiz1, Flvcr1, Foxr1, G430049J08Rik, Gab3, Gapdhrt,
Gbp11, Gcm1, Gigyf1, GM10040, Gm10097, Gm10548, Gm10912, Gm11225, Gm11400, Gm11447, Gm12103, Gm12481, Gm12978, Gm13204, Gm13722, Gm14569, Gm15039, Gm15268, Gm15712, Gm16464, Gm16503, GM17420, GM17555, Gm18186, Gm18537,
Gm20518, Gm20775, Gm21769, Gm26931, Gm29013, Gm37515, Gm38356, Gm4034, Gm43960, Gm44715, Gm5316, Gm57858, Gm6264, Gm6483, Gm6505, Gm6611, Gm6882, Gm7162, Gm973, Gm9806, Gm9978, Gp5, Grip2, Guca1a, Gvin-ps2,
H2-K2, Hivep3, Hmgn2-ps, Hsd3b2, Hspa1a, Hspa1b, Hydin, Iglv1, Il18rap, Iqgap2, Itga4, Itga6, Kansl1, Kcnc2, Kdm5d, Kif14, Kif24, Kif2a, Klhl4, Lcor, Leng8, Lmx1a, Lrrc7, Lsm12, Ly6m,
Lypd2, Magi3, Mapk6, Mapk7, Mbd6, Mcmdc2, Mdm4-ps, Mesp2, Mettl25, Mospd3, Mrgprc2-ps, Mss51, Myo16, Nav2, Ncmap, Neurl1b, Nlrp6, Nup188, Nxpe5, Oaz3, Ocstamp, Onecut2, Or12j5, Otoa, Pabpc1,
Pcbp2, Pkib, Pllp, Plscr1l1, Pnpla7, Podnl1, Pom121, Pou3f3, Proser3, Prx, Ptk6, Pxn, Pyroxd2, Rad54b, Rdh1, Rdh9, Resf1, Rfx7, Ripk3, Rnf10, Rnf180, Rnf212, RP23-281F13.1, Rpgrip1, Rpl27rt,
Rps2-ps10, Rtl1, Rtl3, Rttn, Sass6, Scd2, Sec24b, Spic, Setd4, Skint8, Slc10a2, Slc12a7, Slc15a1, Slc25a1, Slc25a10, Slc25a13, Slc44a3, Slc60a2c, Smpd4, Smurf1, Sp140l2, Spata2l, Srebf2, St6galnac3, Syndig1,
Tagap, Tbc1d25, Tbc1d31, Teddm2, Tfpi2, Tmc5, Tmem102, Tmem72, Tmem97, Tmprss11a, Tmprss9, Tnfsf14, Trhde, Ttc22, Tut4, Unc93a, Vdr, Wdr46-ps, Whrn, Yjefn3, Zbtb49, Zdhhc14, Zfp277, Zfp979, Zic1

Down-regulated or lower (250):
Ccl12 Setd6 Bcl6 Prob1 Ankrd34a Pigc Kif26a Cbs Rasgef1a Coprs Zfp937 Tmem252 Tmem41a Pde1c Lonrf3 Hoxb2 Pfdn6 Mterf1a Slc2a13 Slc33a1 Ccl4 Rhebl1 Rab11a 1700030K09Rik Fxyd7
Ropn1l Sanbr Eola1 Thumpd1 Tsen15 Taf1a Gmnc Frmd5 Gabbr2 Tmem231 Gemin2 Pgr Aen Gm7336 Pm20d2 Cp Ndfip1 Kcnd2 Trappc6a Mtmr6 Nxnl2 Comtd1 Mrps17 Cyp4f14 Elmod1
Fgf1 Slc25a4 Zfp1 Dcst2 Lypd8l Sema3e Ccdc85a Pcbp4 Bdkrb2 Tmem198b Tbx2 Alyref2 GM21860 Tnnt2 Aip Snx10 Eva1a Lamc3 Slc49a3 Bbs10 Eef1e1 Il11ra2 Cnbd2 Dctn4 Nxt2
Ttpa Trib3 Fam174a Gbp10 Tcap Gm826 Erdr1x Rgs7bp Emb Mlf1 Fam50a Oxct1 Sel1l3 Gpc2 Rgs11 Kcnj11 Rasl11a Rlig1 Nnat Zfp788 Shox2 Zfp85 Gm6565 Taf13 Coch
Cstpp1 Etv5 Gal3st2b Nudt4 Trnp1 Tmem25 Dus3l Tspan31 Bik Pde5a Gm20695 Paqr8 Ovca2 Emc7 Actr3b Serpini1 Peg3 Tmem38a Ap3s2 Adra1b Lvrn Ublcp1 Cyb561 Elovl7 Lmo1
Ift70a1 Camta1 Pon1 Msantd3 Zfp930 Ier2 Efr3a Eva1c Ccl2 Necap1 Pou2af3 Fam171b Napepld Fam120b Cyp4v3 Slc9b2 Rab3a Dph1 Arhgef37 Ric3 Faap24 B3gnt8 Rnd2 Id3 Tmem35a
P2rx6 Fgfbp3 Alg1 Shb 9330132A10Rik Crispld1 Ubxn2b Sertad3 Gne Mapda Eif5a2 Spryd7 Gm9923 Smad9 Cxcl1 Psmc5 Rgs17 Gm21748 Zfp534 Vwa5b2 Sphkap Lrrc73 Trub2 Otogl Tsr2
Kbtbd13 Med10 Tusc2 Ier5l Ccdc66 Osmr Zfp874a Zfp317 Twist1 5730596B20Rik Rtn2 Slc38a7 Duxbl1 Fmo2 Dync1li1 Aggf1 Ppp1r1b Fzd9 Sele Cdkn1c Hes1 Slc25a34 Tbpl1 Phkg1 Scoc
Rom1 Paqr4 Tssc4 1110065P20Rik Gm5915 Capn13 Cdkn2aip Shroom1 Timm8a1 Trmt10b Foxs1 Map7d2 Rhobtb1 Atp2b2 Armc6 Atoh8 Dync1li2 Id4 Tmem161a Pcdhb6 Cpne8 Ypel4 Angel2 Trmt5 Penk
Slc16a14 Otud6b Syn2 Doc2g Gm7008 Borcs6 Gclc Ccdc43 Serinc1 Tceal3 Hcfc1r1 Supt7l Gm45140 Ttc12 Zscan12 Atp5mc2 Id2 Gspt2 Id1 Corin Klf10 Atp6v1h Pdzrn4 Selenow Cnr1

Study: GSE131162
